Screen: Increased/decreased drug resistance in hTERT-RPE1, Cisplatin 1 mM
Species: Homo sapiens
Database: BioGRID ORCS
Description: KO of genes with a negative Z-score confers sensitivity to drug, KO of genes with a positive Z-score confers resistance to drug
Cells: hTERT-RPE1 (Retinal Pigment Epithelium Cell Line)
Setup: Drug Exposure, 18 Days, Cisplatin 1 mM
Phenotype: response to chemicals
Library: TKOv2 (CRISPRn, knockout, Cas9)
Format: Pool, positive and negative selection
Genes scored: 17382
Analysis: DrugZ
Hit criterion: Score.1 (Z-score) < -3.0 OR Score.1 (Z-score) > 6.0
Study: Olivieri M (2020), PMID 32649862

Hits (72):
- FANCA (FA complementation group A): Z-score -13
- FANCF (FA complementation group F): Z-score -11.9
- NBN (nibrin): Z-score -11.8
- FANCC (FA complementation group C): Z-score -11.2
- FANCG (FA complementation group G): Z-score -10.6
- FANCL (FA complementation group L): Z-score -10.1
- FAAP100 (FA core complex associated protein 100): Z-score -8.21
- ERCC1 (ERCC excision repair 1, endonuclease non-catalytic subunit): Z-score -7.94
- FAAP24 (FA core complex associated protein 24): Z-score -7.91
- FANCB (FA complementation group B): Z-score -7.8
- UBE2T (ubiquitin conjugating enzyme E2 T): Z-score -7.73
- PTPA (protein phosphatase 2 phosphatase activator): Z-score -7.2
- FANCD2 (FA complementation group D2): Z-score -7
- TRAIP (TRAF interacting protein): Z-score -6.9
- XRCC3 (X-ray repair cross complementing 3): Z-score -6.76
- FANCI (FA complementation group I): Z-score -6.54
- BRCA1 (BRCA1 DNA repair associated): Z-score -6.23
- ERCC8 (ERCC excision repair 8, CSA ubiquitin ligase complex subunit): Z-score -6.09
- XPA (XPA, DNA damage recognition and repair factor): Z-score -6.01
- FANCE (FA complementation group E): Z-score -5.92
- RFWD3 (ring finger and WD repeat domain 3): Z-score -5.81
- MAD2L2 (mitotic arrest deficient 2 like 2): Z-score -5.64
- UVSSA (UV stimulated scaffold protein A): Z-score -5.61
- FANCM (FA complementation group M): Z-score -5.5
- ERCC2 (ERCC excision repair 2, TFIIH core complex helicase subunit): Z-score -5.49
- GTF2H5 (general transcription factor IIH subunit 5): Z-score -5.45
- BRIP1 (BRCA1 interacting DNA helicase 1): Z-score -5.41
- PALB2 (partner and localizer of BRCA2): Z-score -5.28
- REV3L (REV3 like, DNA directed polymerase zeta catalytic subunit): Z-score -5.01
- XRCC2 (X-ray repair cross complementing 2): Z-score -4.94
- KDM8 (lysine demethylase 8 (putative)): Z-score -4.92
- UBE2M (ubiquitin conjugating enzyme E2 M): Z-score -4.76
- DSCC1 (DNA replication and sister chromatid cohesion 1): Z-score -4.37
- LCT (lactase): Z-score -4.36
- RAD1 (RAD1 checkpoint DNA exonuclease): Z-score -4.35
- RAD51C (RAD51 paralog C): Z-score -4.29
- ERCC4 (ERCC excision repair 4, endonuclease catalytic subunit): Z-score -4.22
- BARD1 (BRCA1 associated RING domain 1): Z-score -4.11
- RAD51B (RAD51 paralog B): Z-score -3.99
- RMI2 (RecQ mediated genome instability 2): Z-score -3.99
- ELOF1 (elongation factor 1): Z-score -3.96
- ZBTB17 (zinc finger and BTB domain containing 17): Z-score -3.95
- ENO1 (enolase 1): Z-score -3.71
- KCTD8 (potassium channel tetramerization domain containing 8): Z-score -3.65
- HUS1 (HUS1 checkpoint clamp component): Z-score -3.62
- GALM (galactose mutarotase): Z-score -3.58
- ERCC6 (ERCC excision repair 6, chromatin remodeling factor): Z-score -3.56
- GORASP1 (golgi reassembly stacking protein 1): Z-score -3.54
- B3GALT5 (beta-1,3-galactosyltransferase 5): Z-score -3.53
- MYH2 (myosin heavy chain 2): Z-score -3.48
- TMPRSS13 (transmembrane serine protease 13): Z-score -3.48
- FUT1 (fucosyltransferase 1 (H blood group)): Z-score -3.45
- NSMF (NMDA receptor synaptonuclear signaling and neuronal migration factor): Z-score -3.42
- COG5 (component of oligomeric golgi complex 5): Z-score -3.41
- PPP6C (protein phosphatase 6 catalytic subunit): Z-score -3.41
- SULT1E1 (sulfotransferase family 1E member 1): Z-score -3.39
- FLT4 (fms related receptor tyrosine kinase 4): Z-score -3.35
- PHIP (PHIP subunit of CUL4-Ring ligase complex): Z-score -3.35
- CKAP2 (cytoskeleton associated protein 2): Z-score -3.24
- DNAI3 (dynein axonemal intermediate chain 3): Z-score -3.23
- POU3F3 (POU class 3 homeobox 3): Z-score -3.22
- RPP25L (ribonuclease P/MRP subunit p25 like): Z-score -3.22
- MMACHC (metabolism of cobalamin associated C): Z-score -3.18
- NAP1L4 (nucleosome assembly protein 1 like 4): Z-score -3.17
- BTAF1 (B-TFIID TATA-box binding protein associated factor 1): Z-score -3.09
- SNF8 (SNF8 subunit of ESCRT-II): Z-score -3.09
- KIF4A (kinesin family member 4A): Z-score -3.08
- SETX (senataxin): Z-score -3.07
- RAD9A (RAD9 checkpoint clamp component A): Z-score -3.05
- NSUN4 (NOP2/Sun RNA methyltransferase 4): Z-score -3.03
- CNOT10 (CCR4-NOT transcription complex subunit 10): Z-score -3.02
- SLX4 (SLX4 structure-specific endonuclease subunit): Z-score -3.01
